Set: PDCD1
Species: Homo sapiens
Database: Harmonizome dataset LINCS L1000 CMAP CRISPR Knockout Consensus Signatures
Description: programmed cell death 1. This gene encodes a cell surface membrane protein of the immunoglobulin superfamily. This protein is expressed in pro-B-cells and is thought to play a role in their differentiation. In mice, expression of this gene is induced in the thymus when anti-CD3 antibodies are injected and large numbers of thymocytes undergo apoptosis. Mice deficient for this gene bred on a BALB/c background developed dilated cardiomyopathy and died from congestive heart failure. These studies suggest that this gene product may also be important in T cell function and contribute to the prevention of autoimmune diseases. [provided by RefSeq, Jul 2008] (NCBI Entrez Gene Database, 5133)
Link: https://ncbi.nlm.nih.gov/gene/5133
Set type: gene perturbation
Association: gene-gene associations by differential expression of gene A following perturbation of gene B
Measurement: gene expression by L1000 assay

Increased expression (250):
DNAJA3, XIC, CITED2, FABP4, TMEM45A, CRISP3, CLEC2B, SCGB2A2, STK10, COL11A1, PLXNC1, HK2, SCGB1D2, FRS2, SERPINA1, RUFY3, KRT17, RPL10, CPE, CD55, NPC1, TFF3, TASOR2, PRDX2, OGT,
IKBKE, CD40, HSPA6, GZMA, NOTCH2NLA, LY96, SPRR2B, MICAL2, IFI44L, ASNS, EPB41L3, FRY, CXCL10, PIK3CD, SLC20A1, SCARB2, PEG10, MMP1, CENPE, SLC38A1, PI3, ATP10D, LOXL1, ADCY9, NAV2,
FAM13B, S100A2, BEX3, SLC39A6, TAF1D, MTCL1, HSPA1A, MFAP4, LRRC17, CXCL13, CD36, CPA3, SCAF4, CREB3L2, SUSD4, MNDA, ZBTB35, AVIL, NVL, RUFY2, MMP2, GSTA1, SST, YIPF6, CHD9,
AKAP9, ATP6V1C1, RSF1, NKTR, CNIH4, COL5A2, TNFAIP6, TOX3, CSF2RB, ADARB1, CST7, PCSK6, RCHY1, LEPROTL1, CXCL11, CASD1, SFRP1, THAP11, NOTCH2, UNC13B, VCAM1, NEAT1, ENPP1, CDH11, LOX,
PRKAG2, RGS13, ALDH18A1, KDELR3, TENT4A, PRTN3, GALNT14, GLT8D2, PCNA, SETD6, DDR2, MS4A3, KDM6A, NKG7, EGR1, PDZK1IP1, BCL6, DDX3X, SGK1, GIMAP4, ELANE, FMO1, APOBEC3A, ARNT2, MYBL1,
BNC2, PLAU, PLEKHM1, SNAI2, NEUROD1, BTBD3, OLFM1, COL4A5, MARCHF3, DKFZP586I1420, CANX, CILP, SERPINB4, TRIO, WSB1, CYP26B1, USO1, FN1, UAP1, RUNX1T1, RPS6KA5, ANKRD12, PPFIA1, ZC3HAV1, DYNLT1,
PAK1, MCL1, CD63, CNPY2, SLC2A1, ETS1, SNX7, COL6A1, ZNF804A, SLPI, ROBO1, AHNAK, EGLN3, FCER1A, GAREM1, RIN2, CDK14, BICC1, CUX1, HSPA5, ANK2, CTSA, MAP4K4, POLR3G, TLE4,
GNG11, PFDN2, SIRPA, VPS28, CLGN, CREB5, NTRK2, CEACAM6, ZNF117, SUCO, RAB1A, HOXD1, CXCL9, FAM13A, PXDN, STAM, MAP3K7CL, SERPINB8, DCK, FOXN3, AIM2, GUSBP3, BCL11A, JCHAIN, EZR,
UBA6, TMEM230, BICD2, LRP8, IL11, ATXN7, KIF14, OXA1L, IFI16, PTH2R, LRIG1, SEC31A, FGL2, ASXL2, GBP2, OPN3, RTN4, DMTF1, ZNF711, SRSF1, LRRC15, RET, TAX1BP1, HNRNPH3, OGA,
SERPINB2, SPINK1, DOCK9, SPINK5, CLEC2D, CLTB, TPP1, FOXF2, SUSD5, TMPRSS11E, BTN3A3, RANBP2, SLCO4A1, FOXF1, PKN2, CHAC1, GSTM3, PANX1, MED1, ALG8, SMCHD1, IFI27, CEP170, ACLY, WIPI1

Decreased expression (250):
RPS4Y1, CYBA, RAMP1, EMX2, ARID4A, MDK, CYP1B1, LGALS1, IGFBP2, PLK1, CHP1, LCN2, NRCAM, SORBS3, PROM1, KDM5D, SRC, CEMIP, CES1, SIGIRR, TPM4, IDH2, MMP7, PCP4, DIPK1A,
RUBCNL, LTF, METRN, DCXR, CD81, ABHD2, CTNNB1, NUSAP1, RFC2, PCDH9, PCCA, BBLN, PENK, ALDH1A2, ELF3, KRT7, ALCAM, DPEP1, IGFBP6, EIF5A, QPCT, EIF1AY, RNF43, DES, CHKB,
GLB1L2, UBE2S, SPINT2, ACTA2, CLDN3, FPGS, MLF1, ABCG2, AHCY, LEPR, SCAND1, KRT19, LY86, SMARCD2, CTSZ, RNH1, LRP4, PLPP3, BAMBI, TGM2, DNTT, ABHD11, FASN, CDH3, DHRS3,
PHYH, SEC14L2, ITGB4, DKK1, HNRNPL, MRPL23, MOXD1, NT5DC2, H1-10, AHR, RNASE6, FGFR3, GNAS, LSR, PNKP, SLC39A4, IRF6, FUCA1, RARRES1, TNNT1, CAPG, NKX3-1, MAOA, S100A10, DDAH2,
ACTC1, NPY, RALY, TNFSF13, NEBL, FTH1, ZFP36L2, ALDH1A1, ATP5F1D, PLD3, LACTB2, STK3, ZNF589, DDX3Y, PUF60, IL17RB, TOR3A, PTN, ACOX2, CDCA4, SMAGP, KCNQ1, CRIP1, MARCKSL1, EPHB4,
SPATA2L, CNP, CALB1, POU2AF1, TCTN2, EPCAM, YWHAE, TRIM28, SEMA5A, OSR2, VSNL1, GPX2, GSTP1, TPD52L1, TARP, GLDC, CCDC85B, CRIP2, FAM107A, ALDH3A1, IFITM1, LTBP2, H2AX, IFI30, FST,
SLC47A1, RNASET2, FLOT2, FABP7, RBM47, JUND, PAMR1, COCH, PAGE4, SF3A2, TADA2A, VWA1, ELN, NT5E, YTHDF1, FEZ1, SLC67A1, GFAP, SLC15A2, CFI, TGIF1, EIF4E2, SLA, NUDT11, ITPK1,
NUTF2, TBCD, POLR2I, PRR7, CEBPA, OLA1, PERP, EYA2, FZD5, ME1, NME4, GRINA, SASH3, MAZ, LGALS9, SPCS3, IFI6, SORBS1, PPP1CB, MAP2K2, VAV3, MYH11, MUC1, IGF1, ANGPT1,
ZNF580, APOC2, G6PD, TECR, CLDN4, MAP2K6, GSTZ1, ASRGL1, GUK1, GMPS, CXCL3, BGN, CDC42, ST14, ATF5, ICAM2, GPX4, PAK4, KYAT3, CDH2, CYP27A1, CTSH, PXMP2, GLUD1, HSPBP1,
TNFAIP3, PRKCQ, CPNE1, QPRT, SORBS2, SLC27A5, LGALS3, NXT2, BAD, CLDN5, HAMP, DDB2, CD52, SELENOW, FSCN1, KANK2, CSTPP1, PDE8B, ALDH1A3, SMARCB1, LAMC2, OGFOD3, ITM2C, POR, BIRC5
